Gene list: BRD-A19037878_trichostatin A_HEC108_6.0_h_10.0_um
Species: Homo sapiens
Database: Harmonizome dataset LINCS L1000 CMAP Signatures of Differentially Expressed Genes for Small Molecules
Set type: small molecule perturbation
Association: gene-small molecule associations by differential expression of gene following small molecule perturbation
Measurement: gene expression by L1000 assay

Increased expression (116):
- 1060P11.3
- AAMDC (adipogenesis associated Mth938 domain containing)
- ABAT (4-aminobutyrate aminotransferase)
- ABCG1 (ATP binding cassette subfamily G member 1)
- ABHD3 (abhydrolase domain containing 3, phospholipase)
- ACOT7 (acyl-CoA thioesterase 7)
- ACSL3 (acyl-CoA synthetase long chain family member 3)
- ADD3 (adducin 3)
- AGT (angiotensinogen)
- ALDH6A1 (aldehyde dehydrogenase 6 family member A1)
- ALDOC (aldolase, fructose-bisphosphate C)
- ALOX5AP (arachidonate 5-lipoxygenase activating protein)
- ANOS1 (anosmin 1)
- ATP2A2 (ATPase sarcoplasmic/endoplasmic reticulum Ca2+ transporting 2)
- ATP6V1D (ATPase H+ transporting V1 subunit D)
- BTG2 (BTG anti-proliferation factor 2)
- C14orf132 (chromosome 14 open reading frame 132)
- CA1 (carbonic anhydrase 1)
- CALM1 (calmodulin 1)
- CALML4 (calmodulin like 4)
- CAP1 (cyclase associated actin cytoskeleton regulatory protein 1)
- CCND3 (cyclin D3)
- CEACAM1 (CEA cell adhesion molecule 1)
- CEACAM5 (CEA cell adhesion molecule 5)
- CHI3L1 (chitinase 3 like 1)
- CIB1 (calcium and integrin binding 1)
- CLIC5 (CLIC family member 5)
- COG5 (component of oligomeric golgi complex 5)
- COL3A1 (collagen type III alpha 1 chain)
- CPD (carboxypeptidase D)
- CYB5R1 (cytochrome b5 reductase 1)
- DAB2 (DAB adaptor protein 2)
- DHCR7 (7-dehydrocholesterol reductase)
- DIP2C (DIP2 acetate--CoA ligase C (putative))
- DNAJB1 (DnaJ heat shock protein family (Hsp40) member B1)
- DPYSL2 (dihydropyrimidinase like 2)
- EAF2 (ELL associated factor 2)
- ENAH (ENAH actin regulator)
- FEZ1 (fasciculation and elongation protein zeta 1)
- GABARAPL2 (GABA type A receptor associated protein like 2)
- GALC (galactosylceramidase)
- GNAI2 (G protein subunit alpha i2)
- GPD1L (glycerol-3-phosphate dehydrogenase 1 like)
- IDI1 (isopentenyl-diphosphate delta isomerase 1)
- IFT57 (intraflagellar transport 57)
- IGL (immunoglobulin lambda locus)
- INPP5A (inositol polyphosphate-5-phosphatase A)
- IQGAP2 (IQ motif containing GTPase activating protein 2)
- ITM2A (integral membrane protein 2A)
- LGMN (legumain)
- LTA4H (leukotriene A4 hydrolase)
- LUM (lumican)
- LY86 (lymphocyte antigen 86)
- MAOB (monoamine oxidase B)
- MAP7 (microtubule associated protein 7)
- ME1 (malic enzyme 1)
- MGP (matrix Gla protein)
- MICAL2 (microtubule associated monooxygenase, calponin and LIM domain containing 2)
- MIR22HG (MIR22 host gene)
- MLF1 (myeloid leukemia factor 1)
- MSRB2 (methionine sulfoxide reductase B2)
- MTSS1 (MTSS I-BAR domain containing 1)
- MTUS1 (microtubule associated scaffold protein 1)
- NDUFA2 (NADH:ubiquinone oxidoreductase subunit A2)
- NEBL (nebulette)
- NEDD9 (neural precursor cell expressed, developmentally down-regulated 9)
- NLRP2 (NLR family pyrin domain containing 2)
- NOSIP (nitric oxide synthase interacting protein)
- NPC1 (NPC intracellular cholesterol transporter 1)
- NQO1 (NAD(P)H quinone dehydrogenase 1)
- OAT (ornithine aminotransferase)
- OPTN (optineurin)
- PBXIP1 (PBX homeobox interacting protein 1)
- PDPK1 (3-phosphoinositide dependent protein kinase 1)
- PEG10 (paternally expressed 10)
- PIP5K1B (phosphatidylinositol-4-phosphate 5-kinase type 1 beta)
- PLA2G15 (phospholipase A2 group XV)
- PNMA2 (PNMA family member 2)
- POLB (DNA polymerase beta)
- POLR2L (RNA polymerase II, I and III subunit L)
- PPARD (peroxisome proliferator activated receptor delta)
- PRAF2 (PRA1 domain family member 2)
- PRKCZ (protein kinase C zeta)
- PTGDS (prostaglandin D2 synthase)
- PTPN1 (protein tyrosine phosphatase non-receptor type 1)
- RAD9A (RAD9 checkpoint clamp component A)
- RAP1GAP (RAP1 GTPase activating protein)
- ROGDI (rogdi atypical leucine zipper)
- RPS6KA1 (ribosomal protein S6 kinase A1)
- RRP12 (ribosomal RNA processing 12 homolog)
- RUBCNL (rubicon like autophagy enhancer)
- SEPTIN6 (septin 6)
- SERPINB9 (serpin family B member 9)
- SERPINE2 (serpin family E member 2)
- SETD3 (SET domain containing 3, actin N3(tau)-histidine methyltransferase)
- SLC25A4 (solute carrier family 25 member 4)
- SLC26A2 (solute carrier family 26 member 2)
- SLC26A3 (solute carrier family 26 member 3)
- SMYD3 (SET and MYND domain containing 3)
- SNN (stannin)
- SORT1 (sortilin 1)
- SPINK2 (serine peptidase inhibitor Kazal type 2)
- STK38L (serine/threonine kinase 38 like)
- STX7 (syntaxin 7)
- TBPL1 (TATA-box binding protein like 1)
- TIMP3 (TIMP metallopeptidase inhibitor 3)
- TMCO1 (transmembrane and coiled-coil domains 1)
- TNS1 (tensin 1)
- TPST2 (tyrosylprotein sulfotransferase 2)
- TSPAN13 (tetraspanin 13)
- TSPAN7 (tetraspanin 7)
- TUBA1A (tubulin alpha 1a)
- TUBB2A (tubulin beta 2A class IIa)
- WFS1 (wolframin ER transmembrane glycoprotein)
- WIPI1 (WD repeat domain, phosphoinositide interacting 1)
- YES1 (YES proto-oncogene 1, Src family tyrosine kinase)

Decreased expression (79):
ADGRG6 ADM ANXA1 AQP9 BEX1 CDC14B CDKN1B CEBPD CFLAR DDIT4 DEGS1 EGFR EIF4A1 EMP3 F5 FHL2 FOSL1 FOSL2 FOXE1 FXYD2 GBP1 GBP2 GNPDA1 GPNMB HMGB2
HOXA10 ID4 IDO1 IGFBP1 JADE2 KANK1 KCNJ16 KEAP1 KRT5 LOC100505650 MECOM MET NETO2 NPY1R NRIP1 NTRK2 OBSL1 PAX8 PDGFA PDGFC PDIA3 PDLIM4 PDZK1 PERP PLK1
PRR7 PSMB8 PTGES QKI RCN1 RPL10 RPS11 S100A2 SALL1 SINHCAF SLC16A3 SLC35F2 SLC43A3 SLC7A11 SLCO4A1 SNAI2 SRSF8 STAG2 SUV39H1 TACSTD2 THBS1 TIMM13 TLCD3A TMEM109 TNIP1
UBE2E3 YWHAE ZBTB20 ZHX2
